Set: Famciclovir-1200 mg/kg in Saline-Rat-Bone marrow-3d
Species: Rattus norvegicus
Database: Enrichr library DrugMatrix
Set type: genes differentially expressed in rat or human cells and tissues after a compound
Resource: https://ntp.niehs.nih.gov/drugmatrix/

Up-regulated or higher (310):
Abcb10 Abhd8 Acta1 Acyp1 Adora3 Adra1b Auh Akap8 Akt2 Alas2 Alox15 Alpk3 Amfr Ankib1 Ankrd10 Ankrd13c Anp32e Arhgap11a Arhgap27 Arhgap45 Arhgef18 Arl5c Arrb2 Asic3 Asxl1
Atp2b1 Atp5f1a Atp6v0b B3GNT1 Baat Banf1 Blk Bst1 Capn15 Cblb Ccnt2 Cd2bp2 Cd37 Cd48 Cd53 Cdc42ep3 Cdca4 Cdk11bl1 Cdkn2c Cep85 Cfl1 Chd4 Cic Ckm Cks2
Clcn1 Clta Cltc Cnot10 Copa Cox18 Cpeb4 Cr1l Cs Ctbp1 Cxcl12 Dapk1 Ddx27 Ddx42 Dennd5a Dhx38 Diaph1 Dnajc9 Dot1l Dusp2 Dusp7 Dync1i2 Dyrk2 Eif5b-ps1 Emb
Emc3 Eri1 Espl1 Ewsr1 F5 Faap24 Fam111a Fam117a Fam193b Fam98c Farsb Fbxo11 Fcmr Fech Fem1b Fgl2 Fhl1 Fnbp4 Foxn3 Fth1 Ghdc Gle1 Glod5 Glul Gripap1
Gsta2 Gstp1 Gypc H2az2 Hectd1 HIAT1 Hipk1 Hk1 Hmbs Hmgb1 Hnrnpk Hnrnpm Hp1bp3 Hrg Hspa8 Hypk Ibsp Igfbp5 Impact Incenp Inhbe Jmjd1c Katnbl1 Kcna2 Klhl22
Kmt2c Krcc1 Lage3 Larp4b Lcp1 Lcp2 Ldha Ldhal1 Lgals3 Lig4 Lmo4 LOC120101643 LOC120102456 LOC366772 Lrba Lsm14a Lsm5 Lyl1 Lyz2 Mau2 Mbd6 Mcm5 Med1 Med15 Memo1
Mfn2 Mgat3 Minpp1 Mki67 Mmp2 Morc3 Mrpl53 Mrps5 Msl1 Msl2 Mta2 Mthfd2 Mutyh Mvk Mxd4 Myef2 Myh9 Myl11 Myo9b Ncapd2 Nedd4l Nfe2 Nisch Nme2 Notch2
Nptxr Npy Nxt1 Oser1 Pabir1 Pacc1 Papss1 Pcbp1 Pgap6 Pgk1 Pias1 Pkd2 Pklr Pola2 Polr2f Pon2 Popdc2 Ppp1cb Ppp1r3c Ppp4r3a Prc1 Prg2 Psmd2 Psme2 Ptcd3
Ptpa Ptpn11 Pts Qki Rab21 Rai14 Ran Ranbp9 Rbbp6 Rbbp7 Rbm25 Rbm3 Rbm39 Rere RGD1561181 Rilpl2 Rmnd5a Rnasel Rnpc3 Rpia Rpl10 Rpl23 Rpl6 Rps11 Rps17
Rps5 Rps6 Rps7-ps20 Rps8 Rreb1 Rrp7a Rsad2 Runx1 Sars1 Scamp2 Scn4a Sdcbp Selenof Septin5 Serpini2 Sf3b3 Sh2b1 Sh3bgrl3 Shmt2 Slc30a9 Sltm Smndc1 Smox Snrnp27 Snrpel1
Snx3 Son Sorbs1 Spon2 Srrm2 Stard7 Stmn1 Stmp1 Stt3b Sub1 Sypl1 Syvn1 Tacc3 Tacr1 Tarbp2 Tbce Tcp11l2 Tfrc Tgfbr1 Thada Thrap3 Tln1 Tm9sf1 Tmem14c Tmod1
Tnf Tnni2 Tpm2 Tpm4 Trak2 Tram1 Trappc13 Trim5 Tspan3 Ttyh3 Txn1 Tyrobp Ube2j2 Uhrf2 Uqcrh Urod Usp2 Usp7 Vdac3 Vmp1 Vps51 Vps72 Wdr13 Xpo1 Xpo7
Ybx3 Ypel4 Zc3h15-ps3 Zfand6 Zfc3h1 Zfp422 Zfp638 Zfp644 Zmynd8 Zranb2

Down-regulated or lower (290):
Atp6v1c1, Tmcc2, Rpl12, Eif5, Top1, Gbe1, Fuca1, Psmb3, Prps1, Pi4ka, Samm50, Gpnmb, Gda, Nup88, Nudt16l1, Emc6, Tuba1b, Serbp1, Ppp1ca, Ggh, Gtf2b, Hspa5, Pnp, Wdr1, Ubqln4,
Serf2, Psme4, Hprt1, Uqcc2, Rnpep, Rassf5, Tle5, Psmd13, Pnrc2, Sert1, Syk, S100a9, Prdx2, C1qa, Tmem256, Dpp7, Rrm1, Ythdf1, Hemgn, Cybc1, Prcc, Capg, Ccdc47, Stk38, Ube2b,
Col1a1, Hmgb2, Tubb4b, Cuta, Rpl21, Bola1, Sdf2l1, Atp5mc2, Psma4, Cnn2, Dynll1, Hmga2, Pgam1, Ndufb8, Anxa1, Csde1, C1h11orf58, Lyar, RGD1563521, LOC685548, Chordc1, Fip1l1, Chst12, Mkrn1, Psmd6,
Gnb1, Abcf1, Tcp1, Eif2s1, Nsa2, Rbm17, Bach1, Gars1, Rpl32, Acadl, Bcas2, Snx5, Arpc1a, Macroh2a1, LOC682398, Itm2c, Septin9, Fcna, Anp32a, Tk1, Copb2, Cox7a2l, Lig1, Ddi2, Baz1b,
Fen1, Rps20, Smad5, Erp29, Vps25, Atp6v1a, Copz1, Gata1, Rpl39, Fbxo7, Ccni, Prdx1, Pecr, Sae1, Nucks1, Vps29, Rnf139, Cox5a, Vwf, Calm3, Cdc5l, Lsp1, Tprg1l, Akr1a1, Tes,
Osbpl9, Nap1l4, Psma1, RT1-DMb, Cox17, Nkg7, Septin1, Psmb7, Cdc50a, Polr2g, Cenpt, Cdh1, Cdk1, Eef1b2, Rnf10, Mmp9, Mcm4, Aldh3a2, Mag, Ypel3, Atp5f1d, Sparc, Asb8, Tmem176a, Alox5ap,
S100a4, Ubqln1, Ier2, Rps15, Psmc2, Tmem50a, Puf60, Rab27a, Psmd4, Mrfap1, Grk2, Khk, Pld2, Swi5, Cdipt, Msrb1, Canx, Cd36, Sumo3, Mmp14, Sf3b2, Mrpl17, Psmc4, Tmpo, Pole4,
Prr14, Jak3, H1f0, Creg1, Ubl4a, Tmed7, Babam2, Bloc1s2, Arf5, Hp, Rbm22, Tcof1, Hopx, Ptpn18, Acsl4, Mrpl9, Isca1, Nlgn2, Cdr2, Ostf1, Bzw1, Pik3cd, Tnip1, Jchain, Ptpn6,
Kmt5a, Sbk1, Exosc7, Prph, Nedd8, Aif1, Gadd45gip1, Mbd3, Arhgdib, Psmb10, Mvd, Med25, Hmgn1, Pdia3, Clk4, Etnk1, Mesd, Ndufa5, Ola1, Tbca, Sod1, Bnip3l, Naxe, Rnaset2, Blzf1,
Vsir, Acadvl, Spc24, Cln6, Cc2d1b, Ap2m1, Degs1, Lcn2, Ddx39a, Sdhb, Dennd4b, Tubb5, Gadd45a, Nudt21, Ube2z, Pcna, Rhog, Alad, Dhrs1, Eif4a1, Ppp1cc, Rps19, Ap1s2, Irf7, Atp5po,
C1qc, Ppa1, Ppp1r18, Larp7, Skap2, Rgs2, Usp3, Mgst1, Psmd3, Il16, Trir, Cib1, Flna, Atp5mc3, Ube2g2, Cops9, Mrpl28, Cdc42, Prelid1, Plac8, C1qbp, Cyb561a3, LOC100912041, Snw1, Rps3a,
Hmox1, Atg101, Serp1, Cotl1, Pgls, Bsg, Myadm, Wbp2, HIST1H4B, Kdelr1, Actl6a, Carhsp1, Gusb, Gdi2, Prdx4
